# BRD-K11927976_-666_A375_6.0_h_10.0_um

Organism: Homo sapiens
Source: Harmonizome dataset LINCS L1000 CMAP Signatures of Differentially Expressed Genes for Small Molecules
Set type: small molecule perturbation
Association: gene-small molecule associations by differential expression of gene following small molecule perturbation
Measurement: gene expression by L1000 assay

Increased expression (78):
- 1060P11.3
- ACKR3 (atypical chemokine receptor 3)
- ADA2 (adenosine deaminase 2)
- ADH1B (alcohol dehydrogenase 1B (class I), beta polypeptide)
- AEBP1 (AE binding protein 1)
- ALDH5A1 (aldehyde dehydrogenase 5 family member A1)
- APOA1 (apolipoprotein A1)
- AQP1 (aquaporin 1 (Colton blood group))
- ASPN (asporin)
- ATP1A2 (ATPase Na+/K+ transporting subunit alpha 2)
- BLNK (B cell linker)
- C14orf132 (chromosome 14 open reading frame 132)
- CAPG (capping actin protein, gelsolin like)
- CCND2 (cyclin D2)
- CD52 (CD52 molecule)
- CDH1 (cadherin 1)
- CES1 (carboxylesterase 1)
- CETN2 (centrin 2)
- CLCA1 (chloride channel accessory 1)
- CLEC10A (C-type lectin domain containing 10A)
- CNN1 (calponin 1)
- COL11A1 (collagen type XI alpha 1 chain)
- CRP (C-reactive protein)
- CXCR4 (C-X-C motif chemokine receptor 4)
- DCN (decorin)
- DKK3 (dickkopf Wnt signaling pathway inhibitor 3)
- DNTT (DNA nucleotidylexotransferase)
- DSP (desmoplakin)
- EFEMP1 (EGF-like fibulin extracellular matrix protein 1)
- FBLN1 (fibulin 1)
- FBN2 (fibrillin 2)
- FILIP1L (filamin A interacting protein 1 like)
- FOLH1 (folate hydrolase 1)
- FOXG1 (forkhead box G1)
- GAGE3
- GALNT12 (polypeptide N-acetylgalactosaminyltransferase 12)
- GAS6 (growth arrest specific 6)
- GNA15 (G protein subunit alpha 15)
- HSD17B6 (hydroxysteroid 17-beta dehydrogenase 6)
- IL1RN (interleukin 1 receptor antagonist)
- JUP (junction plakoglobin)
- KCNK12 (potassium two pore domain channel subfamily K member 12)
- KRT15 (keratin 15)
- KRT19 (keratin 19)
- KRT8 (keratin 8)
- LMO3 (LIM domain only 3)
- MAGEA3 (MAGE family member A3)
- MAOA (monoamine oxidase A)
- MFAP5 (microfibril associated protein 5)
- MICAL2 (microtubule associated monooxygenase, calponin and LIM domain containing 2)
- MT1M (metallothionein 1M)
- NMU (neuromedin U)
- NUPR1 (nuclear protein 1, transcriptional regulator)
- PKP2 (plakophilin 2)
- PLXNA1 (plexin A1)
- PRSS16 (serine protease 16)
- PSMD2 (proteasome 26S subunit ubiquitin receptor, non-ATPase 2)
- PTGS1 (prostaglandin-endoperoxide synthase 1)
- PTPRC (protein tyrosine phosphatase receptor type C)
- RAPGEF4 (Rap guanine nucleotide exchange factor 4)
- RARRES2 (retinoic acid receptor responder 2)
- RASGRP1 (RAS guanyl releasing protein 1)
- ROBO1 (roundabout guidance receptor 1)
- SEMA3C (semaphorin 3C)
- SERPINA1 (serpin family A member 1)
- SOX17 (SRY-box transcription factor 17)
- SPINK1 (serine peptidase inhibitor Kazal type 1)
- SPINK4 (serine peptidase inhibitor Kazal type 4)
- SULF1 (sulfatase 1)
- TF (transferrin)
- THBS2 (thrombospondin 2)
- TKTL1 (transketolase like 1)
- TMSB15A (thymosin beta 15A)
- TNNT1 (troponin T1, slow skeletal type)
- TNS1 (tensin 1)
- UBE3B (ubiquitin protein ligase E3B)
- UGP2 (UDP-glucose pyrophosphorylase 2)
- VNN1 (vanin 1)

Decreased expression (88):
CDC25A, FNDC3B, KRT10, DDIT4, SRSF11, URM1, PUF60, PTPRN2, CENPB, TIMM9, RNF167, CD24, NOP56, CCNA2, FASTKD5, POU2AF1, DNAJB1, CCNF, SCAND1, TGFBI, CYP1B1, FHL2, SLIRP, FSCN1, RPL38,
MED6, FOLR1, NTRK2, H1-0, CXCL14, JADE1, RPS5, HSPA1A, CDCA4, RAB14, MCL1, NR2F2, MAP7, TIPARP, TNPO1, PPIF, SERBP1, MCAM, NFIB, POLR1D, CDC42, CDK6, TENT5A, KLHL21, SLC75A1,
BCLAF1, SUV39H1, DCLK1, DUSP6, ZNF512B, PMP22, GATM, RBMS1, S100A2, CLTA, FABP5, SNRPE, DDX17, FOSL1, QDPR, ALDH1A3, CADM1, NMB, HSPA8, EZH2, DUSP4, EXOSC4, ATP1B1, RANBP6, PLK1,
PLAAT3, IER3, BTG1, CXCL1, DNAJA1, NRN1, TXLNA, GRWD1, CHERP, JMJD6, ITPRID2, RRS1, TFB2M
